# PAFAH1B1

Organism: Homo sapiens
Source: Harmonizome dataset CM4AI KOLF21J CRISPRi Gene Perturbation Atlas
Set type: gene perturbation
Association: gene-gene perturbation associations by differential expression of gene A following perturbation of gene B
Measurement: gene expression by RNA-seq

platelet-activating factor acetylhydrolase 1b, regulatory subunit 1 (45kDa). This locus was identified as encoding a gene that when mutated or lost caused the lissencephaly associated with Miller-Dieker lissencephaly syndrome. This gene encodes the non-catalytic alpha subunit of the intracellular Ib isoform of platelet-activating factor acteylhydrolase, a heterotrimeric enzyme that specifically catalyzes the removal of the acetyl group at the SN-2 position of platelet-activating factor (identified as 1-O-alkyl-2-acetyl-sn-glyceryl-3-phosphorylcholine). Two other isoforms of intracellular platelet-activating factor acetylhydrolase exist: one composed of multiple subunits, the other, a single subunit. In addition, a single-subunit isoform of this enzyme is found in serum. [provided by RefSeq, Apr 2009] (NCBI Entrez Gene Database, 5048)

Increased expression (247):
PNMA5, CBLN3, CD177, COX7B2, ITGB2, DNAAF1, NFAM1, EFCAB3, LRRIQ4, TMEM176A, PRRT3, HSD3B7, CCNO, PABPC1L2B, SERINC4, ZAR1L, CTSE, HIGD2B, SLC22A31, PITX2, OR5A1, TMEM229A, CRYGB, TMEM150B, WEE2,
COX6A2, THPO, NLRP7, IFI35, DMP1, STRN, P2RY2, UPB1, DCAF4L1, TMEM176B, SCN2B, GIP, AKR7L, HLF, FAM187B, PLEKHG7, HES5, SIRPB2, IL5RA, CACNG1, KCNE4, KCNE1, KIF2B, GATA1, LRRC63,
LGALS2, RTP4, HIC1, PTGER2, CXCL1, IQCJ, LRRC53, CEP295NL, GCKR, GPR26, TAL2, SPINT3, SLC23A3, CA6, TMEM132C, SPMIP7, H2BC1, SEPTIN14, CAPN9, TCERG1L, OR2T8, TMPRSS3, PROZ, OR52E5, DYNLRB2,
C15orf62, H3-5, GASK1B, CIMAP1A, SPATA31H1, ADAMTSL4-AS2, CPNE8-AS1, C1orf232, IHO1, DNAAF6, CBY2, TAFA3, CALHM5, ABCA8, CLEC6A, SH3TC1, TLR6, SCYL1, CACNA1S, CYP3A4, LIX1, ITK, TUBA3E, C5orf52, LBHD1,
RNF113B, PIWIL1, MS4A3, CCDC42, UBE2E1, BEST3, LRRC73, PABPC1L2A, IL1R2, CELA2A, CLDN22, CCR7, ACR, PSMD5, SLC6A12, NPBWR1, BTNL8, PTPN12, AGR3, PSKH2, MAB21L2, TBC1D28, PRR15L, LPAR5, CFB,
STMND1, ZNF534, DRD2, GPBAR1, LMOD3, NPFFR1, PRSS55, ADAM7, HCRT, AHDC1, SLC13A2, FATE1, LRRC46, VAX2, CABP5, FBXO39, KRT222, ANKRD63, AURKC, TBK1, PLA2G4D, TBC1D10C, RORC, SLC32A1, TMEM86B,
OR14A2, FOXG1, QRFP, SLC25A34, MSMP, ZNF648, POU4F3, GLB1L, LAMB4, IRX1, GHRH, GBX2, CD34, PPP1R27, EVI2A, GALNTL5, FGF9, OR52N4, CEACAM21, GCSAML, CETP, BSPH1, PDZRN4, PPP1R3A, LYZL1,
MMP10, GPRC5D, P2RX2, B4GALNT2, C10orf90, GPR62, SNTN, IFNE, KCTD2, RBM20, RTBDN, ONECUT1, ZBTB6, TEDC1, DSN1, SRP54, NBPF10, NCKAP1, GOLGA2, UTRN, WIPF3, EMC3, RP1, DNAAF3, ZNF668,
HAUS8, NT5DC3, MCTP1, C17orf78, MINAR1, MAP1LC3C, COPS7B, ABLIM1, STRBP, NFE2L2, RNF181, LMBRD1, POMP, RSPO2, SARS1, WDR26, WDR77, PAH, CDA, FIG4, ETFB, PRR12, TERF2IP, COX4I1, NXN,
WIF1, PNMA2, MTRF1, PRPF40B, SMAP1, NDUFA7, FAM81A, ABTB2, SLC30A7, ZNF814, SORT1, ARF3, SETDB2, SH3RF2, NAV3, ACBD7, CBX3, MAPK12, STAMBP, CAPRIN2, FYRD1, TMEM209

Decreased expression (113):
- PTPRK (protein tyrosine phosphatase receptor type K)
- ZNF225 (zinc finger protein 225)
- TBX6 (T-box transcription factor 6)
- IL18R1 (interleukin 18 receptor 1)
- APOB (apolipoprotein B)
- MYOCOS (myocilin opposite strand)
- NOTO (notochord homeobox)
- GAD1 (glutamate decarboxylase 1)
- PVALEF (parvalbumin like EF-hand containing)
- TMEM171 (transmembrane protein 171)
- TBC1D15 (TBC1 domain family member 15)
- HFE (homeostatic iron regulator)
- SLC39A3 (solute carrier family 39 member 3)
- ARHGEF18 (Rho/Rac guanine nucleotide exchange factor 18)
- KCNIP2 (potassium voltage-gated channel interacting protein 2)
- TDRD12 (tudor domain containing 12)
- RFLNB (refilin B)
- VKORC1L1 (vitamin K epoxide reductase complex subunit 1L1)
- ACVR1C (activin A receptor type 1C)
- IL4I1 (interleukin 4 induced 1)
- GADL1 (GAD like acidic amino acid decarboxylase 1)
- CPLANE2 (ciliogenesis and planar polarity effector complex subunit 2)
- ZNF324B (zinc finger protein 324B)
- LDHC (lactate dehydrogenase C)
- ITIH4 (inter-alpha-trypsin inhibitor heavy chain 4)
- GUCY2F (guanylate cyclase 2F, retinal)
- PEAK3 (PEAK family member 3)
- STAP1 (signal transducing adaptor family member 1)
- PCDHGA11 (protocadherin gamma subfamily A, 11)
- SLC5A11 (solute carrier family 5 member 11)
- DUSP9 (dual specificity phosphatase 9)
- OR10AG1 (olfactory receptor family 10 subfamily AG member 1)
- ARHGDIB (Rho GDP dissociation inhibitor beta)
- FGF20 (fibroblast growth factor 20)
- TNFRSF6B (TNF receptor superfamily member 6b)
- AKR1C2 (aldo-keto reductase family 1 member C2)
- TBX20 (T-box transcription factor 20)
- C3orf80 (chromosome 3 open reading frame 80)
- CLEC19A (C-type lectin domain containing 19A)
- MAP3K4-AS1 (MAP3K4 antisense RNA 1)
- UCP3 (uncoupling protein 3)
- MUC5B (mucin 5B, oligomeric mucus/gel-forming)
- SFXN3 (sideroflexin 3)
- NRSN1 (neurensin 1)
- SLCO1C1 (solute carrier organic anion transporter family member 1C1)
- NLRC3 (NLR family CARD domain containing 3)
- C6orf163 (chromosome 6 open reading frame 163)
- BTNL9 (butyrophilin like 9)
- OLFML1 (olfactomedin like 1)
- C9orf43 (chromosome 9 open reading frame 43)
- KLK14 (kallikrein related peptidase 14)
- RELN (reelin)
- ITGA11 (integrin subunit alpha 11)
- SIGLEC15 (sialic acid binding Ig like lectin 15)
- TTC29 (tetratricopeptide repeat domain 29)
- WFDC13 (WAP four-disulfide core domain 13)
- GOLGA8K (golgin A8 family member K)
- MAFA (MAF bZIP transcription factor A)
- LOC124902436 (talanin)
- ZSCAN22 (zinc finger and SCAN domain containing 22)
- DPP8 (dipeptidyl peptidase 8)
- TSC22D3 (TSC22 domain family member 3)
- GPER1 (G protein-coupled estrogen receptor 1)
- NKD2 (NKD inhibitor of Wnt signaling pathway 2)
- MLLT6 (MLLT6, PHD finger containing)
- ZNF592 (zinc finger protein 592)
- PRKAR2A (protein kinase cAMP-dependent type II regulatory subunit alpha)
- SLC5A12 (solute carrier family 5 member 12)
- MXD4 (MAX dimerization protein 4)
- EID2B (EP300 interacting inhibitor of differentiation 2B)
- SPTLC2 (serine palmitoyltransferase long chain base subunit 2)
- RMC1 (regulator of MON1-CCZ1)
- UNC13D (unc-13 homolog D)
- CNDP2 (carnosine dipeptidase 2)
- CYB5R1 (cytochrome b5 reductase 1)
- VLDLR (very low density lipoprotein receptor)
- ZNF384 (zinc finger protein 384)
- PLEKHG3 (pleckstrin homology and RhoGEF domain containing G3)
- IQCH (IQ motif containing H)
- MPND (MPN domain containing)
- TLL2 (tolloid like 2)
- DPH6 (diphthamine biosynthesis 6)
- SNX9 (sorting nexin 9)
- HSPA12A (heat shock protein family A (Hsp70) member 12A)
- NDUFA12 (NADH:ubiquinone oxidoreductase subunit A12)
- ELMOD2 (ELMO domain containing 2)
- NPIPB15 (nuclear pore complex interacting protein family member B15)
- ADAMTS18 (ADAM metallopeptidase with thrombospondin type 1 motif 18)
- DNAJB7 (DnaJ heat shock protein family (Hsp40) member B7)
- PIERCE2 (piercer of microtubule wall 2)
- INSL6 (insulin like 6)
- CPN1 (carboxypeptidase N subunit 1)
- TNC (tenascin C)
- CGGBP1 (CGG triplet repeat binding protein 1)
- ELP3 (elongator acetyltransferase complex subunit 3)
- RBCK1 (RANBP2-type and C3HC4-type zinc finger containing 1)
- ZNF407 (zinc finger protein 407)
- GPA33 (glycoprotein A33)
- GABRG1 (gamma-aminobutyric acid type A receptor subunit gamma1)
- DNAI4 (dynein axonemal intermediate chain 4)
- ADGRL1 (adhesion G protein-coupled receptor L1)
- LATS1 (large tumor suppressor kinase 1)
- MANEAL (mannosidase endo-alpha like)
- POLD4 (DNA polymerase delta 4, accessory subunit)
- GSK3B (glycogen synthase kinase 3 beta)
- MTUS1 (microtubule associated scaffold protein 1)
- SYNJ1 (synaptojanin 1)
- PIBF1 (progesterone immunomodulatory binding factor 1)
- STX10 (syntaxin 10)
- MSRB1 (methionine sulfoxide reductase B1)
- UTP20 (UTP20 small subunit processome component)
- ITGB5 (integrin subunit beta 5)
- MAST2 (microtubule associated serine/threonine kinase 2)
